Organism: Homo sapiens
Source: Enrichr library L1000 Kinase and GPCR Perturbations
Set type: genes differentially expressed after knockdown, knockout, mutation or overexpression of the named gene
Resource: https://clue.io/

Up-regulated or higher (300):
ABCB11, ABCD1, ABCG5, ABHD2, ABTB2, ADAMTS20, ADCK2, ADGRE5, ADRB3, AIPL1, ALDH3B1, AMBP, ANGPTL3, AP4E1, APBA1, APBB1, ARHGDIA, ATP6V0A1, ATXN2L, ATXN3, BAZ2A, BMP1, BRF1, BTRC, C10orf95,
C1QL1, C6orf47, CACNB2, CADM3, CAPN7, CCDC57, CCL25, CD37, CDK12, CDK13, CDK3, CEBPA, CEP43, CLEC4M, CMKLR1, CNNM2, CNPY3, CNTN2, COQ3, COX10, COX4I1, CPB2, CPN2, CPNE7, CRH,
CRTAP, CT62, CTAGE1, CYLC1, CYP2C19, CYP2C8, CYP2C9, CYP3A4, CYP3A7, DAB1, DKFZP434A062, DKKL1, DNAH3, DNAJC4, DNPH1, DYNC1LI2, DYRK1B, EBNA1BP2, ECE2, EDA, EFR3B, EIF2AK1, EPN1, ERCC2, ESRRA,
F2RL3, FAM182A, FBXO22, FBXW10B, FES, FKBP6, FLJ11292, FN3K, FOXD2, GDF2, GDNF, GDPD5, GIT1, GJC2, GLP1R, GLP2R, GNB3, GOLGA6A, GPR12, GPR135, GPR21, GPR45, GPR52, GRIK5, H1-6,
H2BC13, HAO1, HEATR6, HEXA, HIC1, HIVEP3, HLA-DRB6, HR, HRH2, HSD17B10, HTR4, HYI, ICOSLG, IGFBP3, IGHG1, IKZF4, ILRUN, INF2, INSL6, IQSEC3, IST1, JPH2, KAT2A, KCNH4, KCNJ5,
KCNK1, KDM4A, KIAA0586, KIF24, KPNA5, KRT38, LDHC, LIMS2, LINC01711, LINC02249, LINC03124, LOC100507009, LOC145678, LOC646934, LRFN4, LRRN2, MAGIX, MAL, MAPK11, MAST2, MEF2D, MICALL1, MOGAT2, MPP2, MTNR1B,
MUC8, MYBBP1A, MYCNOS, MYO1C, MYT1, NALF2, NCOA3, NEU2, NEURL1, NEUROD4, NEUROD6, NFKB2, NFKBIL1, NKX3-2, NPY6RP, NR6A1, NRG2, NSMF, OGFR, OR12D2, OR1A1, PAK6, PART1, PBRM1, PCDHB1,
PCDHGA3, PCDHGA9, PCSK6, PDCD1, PDGFB, PDIA2, PHLDB1, PICK1, PKD1, PLEKHB1, PLPPR2, PNMA3, POLR1C, POLR1F, POM121L2, POMT2, PRDM10, PRKAG2, PRKAR1B, PRKCSH, PRODH2, PROZ, PRPS1L1, PRY, PSORS1C1,
RAB3IL1, RANBP3, RARS2, RASGRF1, RCE1, RECQL5, REEP2, REXO4, RHO, RIN1, RIPPLY3, RLBP1, RNF40, RNGTT, RPL19, RPL32, RPL37, RPL39, RPL41, RPL7A, RPLP0, RPS10, RPS15, RPS18, RPS19,
RPS20, RPS23, RPS4X, RPS6KB1, RUSC2, RXRB, S100A5, SCAND2P, SCNN1D, SCTR, SERPINA10, SERPIND1, SETD4, SH3GL3, SHOX, SKIC2, SLC12A4, SLC16A8, SLC25A4, SLC25A40, SLC5A4, SLC5A7, SLC66A1, SLC68A1, SLC7A2,
SLC9A5, SMURF1, SNAI1, SNIP1, SNW1, SOCS7, SP4, SPAM1, STAB2, STMN3, STX2, SYCP1, SYDE1, TACR1, TAOK2, TAP2, TAS2R4, TATDN2, TBC1D22B, TBP, TBR1, TF, TLE6, TMEM121, TNKS,
TNS4, TRMT61A, TRMT9B, TSPY1, TUB, TULP1, UBN1, ULBP1, UNC5C, USH2A, USP32, USP7, VAV2, VRTN, WNT6, WRAP53, XYLB, ZCCHC4, ZFHX2, ZFP64, ZFPL1, ZKSCAN5, ZNF276, ZNF287, ZNF318

Down-regulated or lower (299):
ICMT, POFUT2, HCRT, OR2H2, SLITRK2, NMT2, UBE2D1, CYP2D6, HLA-DRB4, GPR68, SEC24D, POU4F3, AGAP2, COL19A1, RPL13A, LOC729799, MSTN, CSDC2, NSUN7, RPL35A, BTNL2, LILRA1, GLI2, GPR25, ADAM22,
KIAA0087, NDUFA2, GRM1, HCRTR1, RPA2, MYH8, LILRP2, DEFB126, PAPOLB, MIP, DDR1-DT, TMEM238L, UBE2C, SMAD9, FLJ21369, CRYGA, SIGLEC6, TRAPPC12, P2RY4, CD58, ITSN2, SMC6, EDDM3A, LBX1, SPRYD7,
LGALS8, LILRA5, RBM12, AOC2, CDH15, HOXD12, R3HDM1, TIMELESS, MYF5, SGPL1, SFI1, CCDC28B, RPS6, ZFR2, ATAD5, ING2, TRNAU1AP, RHBDD3, KLHL18, SMARCA5, OR2B2, TLE1, LYPLA2, KCNE1, RGSL1,
PCDHA2, NALF1, PCYT1B, UBE3B, F2RL2, DNAH2, NRBF2, MAGEB4, SDHB, DRD3, PDE6C, TRIM46, RAPSN, ITGAE, C2CD2L, EVI5, DCAF16, COA1, ITGB5, NIT1, DGKB, SLC38A7, AAK1, CEP104, H4C6,
PCBP3, TP53AIP1, SIK2, CHRND, JUN, MAPK1IP1L, CRYBA4, MSH6, ELAC1, MIA2, DHDDS, ZBTB48, PREX2, FBXW4P1, MKRN7P, FBXL8, GPR39, PCSK7, ZNF81, CASP5, MYO15A, SEC14L3, ZNF41, PRKCE, H2AC4,
AHDC1, OPRL1, RUNX1T1, SMIM14, LPAR2, PSMD4, RANBP1, ADRB1, SCRT1, KRT35, OR7E156P, EIF4EBP2, TMEM94, PURG, MLL4, GRM8, RAD21L1, GPN2, LRRC23, CHRNB3, MRPS16, CRISP1, ZNF250, CEP192, HR44,
ATP2C1, ATP9B, KCTD5, LINC00588, CYB561D2, FAM149B1, BPNT1, TUBA1B, ZNF3, NOX1, GLRX, DRD1, DPY19L1P1, PVT1, RS1, NPPC, LOC100131298, GSC2, RPS6KA6, ANKMY1, RER1, CAPN10, KLHL22, CERNA1, ASCL2,
CALY, GBX2, MC3R, FKBP15, SLC25A30, LOC100130354, RPS6KA1, HTR3B, ZNF695, ZNF749, KRTAP5-9, HOXB8, PLA2R1, GORASP1, OR2J3, LAMB4, CMA1, SPEF1, DELEC1, OPN1SW, CDK1, PPP4R2, THAP7, GINS3, KIR2DL4,
SHH, DERA, RNF41, SLC6A6, MLLT1, TCL6, PRDM9, NUDT7, TOPBP1, WDTC1, GPX5, ZNF471, KIAA0319, TRAIP, ADAM7, RPS7, ATG10, SYCE1L, ARHGEF12, UTF1, TRIM2, LRP2BP, TNK2, GUCY2D, GARNL3,
CATR1, RPE65, ZNF440, SLC22A13, H3-4, SYNPO2L, MAU2, MMP27, PMS2P4, PAPOLG, ADI1, SSTR1, ACVRL1, KCTD2, IL36R, ACSL6, TUBA1C, GATA2, FSHR, GAS8-AS1, PLA2G2F, NPY2R, TRPC7, FRMPD1, HOXC13,
TPT1P8, CDC23, ATP2B3, SDF2, FAM13C, TRIM17, NDUFAF5, BSPRY, ZNF549, LAMA1, LPAR4, PTTG2, EZH2, OCM2, RAD51, CCKAR, OCLM, OR7C1, ATP11A, PRRG2, RPS3A, MTMR7, VENTX, GJA1, CACNG2,
KRTAP1-3, CDKN2AIP, INSRR, CATSPERG, GHRHR, CRYBG2, ARHGAP26, MYOD1, BCR, PRLR, GLUD2, ACAP2, H4C2, H3C3, NFKBIB, NUP85, LOC100287483, CHRNA1, DCTD, LLPH, THOC5, PLEKHG6, WDR55, FAM186A

Set: VRK1 knockdown 96h HT29
